# TPP2

Organism: Homo sapiens
Source: Harmonizome dataset LINCS L1000 CMAP CRISPR Knockout Consensus Signatures
Set type: gene perturbation
Association: gene-gene associations by differential expression of gene A following perturbation of gene B
Measurement: gene expression by L1000 assay

tripeptidyl peptidase II. This gene encodes a mammalian peptidase that, at neutral pH, removes tripeptides from the N terminus of longer peptides. The protein has a specialized function that is essential for some MHC class I antigen presentation. The protein is a high molecular mass serine exopeptidase; the amino acid sequence surrounding the serine residue at the active site is similar to the peptidases of the subtilisin class rather than the trypsin class. [provided by RefSeq, Jul 2008] (NCBI Entrez Gene Database, 7174)

Increased expression (250):
DNAJA3, ADO, CHAC1, NEAT1, CXCL13, TENT5A, PCP4, PLAAT3, CKM, HSPA1A, GPX3, CRYAB, PDLIM5, AMOTL2, TMSB15A, GULP1, EGR1, CCL8, PHACTR2, SCAF4, PLA2G2A, GOLM1, ACADVL, ACTA1, NPY1R,
H2BC12, KLHL41, ASNS, TIMM22, IRS2, MMP1, TARP, IFI6, PTGER4, ANKRD10, EGR2, ATP8A1, CCN3, NUP58, BASP1, GOLGA8A, LYST, CXCL11, CHI3L1, CDKN1A, TTC39A, TPD52L1, CD55, EPB41L3, KLK2,
CLGN, AZGP1, SLC35D1, SPOCK1, MYL2, TCTA, RPS4Y1, G0S2, CHIC2, PLK2, BMP4, CITED2, EPHA2, TSPAN8, PBXIP1, SPATA20, ACTC1, IL32, COCH, CADM1, GNA11, CTH, CLU, ARMCX3, OGT,
MYOT, NEFH, MLPH, TNNC2, GLA, MYBPC1, TTN, GSPT2, EIF1AY, DUSP5, AKAP8, TPP1, CSGALNACT1, CCDC86, TMEM158, DCLK1, NARS1, RTN2, MYH3, KCNN2, APOB, HSPB8, ENO3, RND3, ISG15,
MGRN1, EXT1, PHLDA2, SLN, KLK3, SLC39A14, NOTCH2NLA, WDR7, SLC36A1, LUM, KBTBD11, RNF6, TAX1BP3, MYL1, SMPX, REEP1, ADRB2, AGT, TARS1, PXDN, INPP4B, TNFRSF12A, TSPAN15, TFF1, SLC2A6,
ZSWIM8, PILRB, ENTPD4, RHOF, MICAL2, FABP4, CTSA, ARMCX6, VAMP1, ZMYM2, LTBP2, ZBTB20, PDZK1IP1, HAUS3, JMJD1C, CA3, TIPARP, TSC22D2, UBR4, TM4SF1, SULT1C2, SPINK2, ABCC1, JUNB, PDE10A,
SECISBP2L, TNNT1, SUGP2, CSRP3, KCNS3, RBM26, ADIPOQ, FBXO11, ITGA7, USP48, TXNRD1, GADD45A, SKIC2, FHL2, PLOD2, STIP1, ACSL1, SLC7A1, USP32P2, IRF7, FGG, RAB8A, AKAP8L, ARMCX1, CDK19,
GRWD1, MET, RAB5IF, TCIM, HMOX1, FLNA, KLHDC10, BLTP2, REG1A, PIEZO1, PFKM, FRY, LPCAT1, CCNL2, TM7SF2, ZZEF1, NPY, TRIM37, SOX11, RAD23B, MMP2, PCGF3, HACD1, LRP4, ASS1,
PRSS23, CCL2, GANAB, GDF15, EHHADH, NAA16, CLCN4, GLRX2, SLC24A3, SC5D, SGK1, MYL11, PACSIN2, CALCA, STK38, INHBE, ZBTB7A, SCAND1, TYMP, ZNF302, CXCL10, NGFR, ZNF711, TGFB1, ALOX5,
NECTIN3, ABCC3, KCND3, GPI, CKMT2, CLSTN2, H2AC6, H2BC5, FZD2, ABCB6, TFB2M, ZBTB17, TNNC1, MEST, OGN, CUX2, ARGLU1, JMJD6, SLC4A2, VEGFC, RNF103, SPEN, SLC30A1, GALNT7, BCL2L1

Decreased expression (250):
KRT5, HERPUD1, FGFR3, CSTA, SPRED2, S100A2, HSPB1, RGCC, AQP3, AUTS2, TMT1A, HEY1, FCGBP, ADD3, OPHN1, WFDC2, NEBL, HSD11B2, ZNF395, DHRS3, FAM107A, MOXD1, GATM, SPRR3, ITM2C,
SCAMP1, DIPK1A, TRIM29, PLLP, PTPRN2, SCNN1A, IDH2, CDH1, CD74, KCNJ15, MAP2K6, SERPINF1, IRF6, ARL3, BHLHE41, FAR2, SCD5, SLC39A8, ACTA2, THBD, EMX2, THBS1, S100A7, HLA-DQA1, TP63,
COPS7A, TFCP2L1, MUC16, CXCL14, UPK1B, FZD6, KRT6A, GSTO1, RNASE6, BCL11A, PADI2, CAMK2N1, RARRES1, KCTD12, MPZL2, SKAP2, MLF1, DAXX, SPARC, SPRR1B, PERP, KRT13, CLDN10, MECOM, A2M,
MARCKS, TERT, CD48, EXOC5, AZIN1, TGFBR2, TNFAIP3, FAM171A1, BBOX1, MCF2L, TMEM204, YWHAE, ABCG2, FKBP5, EDN3, CLDN8, KRT19, COX4I1, RGS1, PLAT, DSP, MYH11, CYB561, SLC2A4RG, GNA13,
ADM, GPX2, NUDT21, EMP2, RGS10, TIMM17B, B3GNT2, CETN2, MUC4, SMAGP, S100P, ALCAM, ROBO1, MYBL2, PEX2, TCTN2, TMEM231, ACAT2, ADH5, HSPA2, EHF, AK4, ESRP1, RBM3, FTO,
GLTP, PTGES, FABP7, SDC2, IVNS1ABP, PLEKHA1, LYPLA1, UBE2E3, CFI, POLE2, CXCL12, TPBG, PCYOX1, SRPX2, TCN1, TAF9B, DOK5, HSBP1, CCL14, TP53, TXN, EML4, ASAP2, TRIP13, AHCY,
ADCY3, RAB25, CD248, MME, NDRG2, DEFB1, IMPA2, PLK1, KCTD20, CCNG1, TMPRSS4, RCN2, PAMR1, GRB7, RBMX, HMGA1, CDH3, SPRY1, GINS2, PECR, ANPEP, ASRGL1, RUBCNL, KIT, HLA-DRB1,
DLGAP5, NPM1, NDUFA9, TCEA1, BCAT1, CARMIL1, CLEC2B, KRT6B, PLGRKT, ST14, ASH2L, TCFL5, CCNF, ZNF318, PODXL, ESD, RBBP4, RCAN1, YWHAZ, SUMO3, CASP1, SCGB1A1, PEG3, PRKD3, SET,
RNASET2, TDP1, CTSZ, ANKS1B, IFT52, KRT15, CFAP298, NCK1, HAT1, SPRY4, TPM4, CD59, LTBP1, UQCRC2, PLCB1, LY6D, SCNN1B, SPRR1A, ADORA2B, IL10RB, ANXA1, SKP1, TMEM50B, ZSCAN18, LEFTY1,
RPA3, CD34, CLC, SPA17, IFI16, PLPPR4, CHEK1, B4GALT4, GDI2, EGLN3, TPPP3, PNMA8A, SIRT5, IFNGR1, ADAM28, DCK, POSTN, PITX3, EIF3E, NUP37, SDC1, SPINK5, OLFML3, PDE4B, RAB20

Link: https://ncbi.nlm.nih.gov/gene/7174
